# CPC014 MCF7 6H-BRD-K32927008-10.0

Organism: Homo sapiens
Source: Enrichr library LINCS L1000 Chem Pert
Set type: genes differentially expressed after treatment with a drug or compound
Resource: https://clue.io/

Up-regulated or higher (15):
AP2S1, APEH, ATP5F1D, CRB1, CRISP1, HFE, IFNA2, IGF1R, IMPG1, NTRK2, PROS1, PTPRJ, RECK, RFC5, ZNF862

Down-regulated or lower (9):
- ARMH3 (armadillo like helical domain containing 3)
- ATP2B1 (ATPase plasma membrane Ca2+ transporting 1)
- CD7 (CD7 molecule)
- CHL1 (cell adhesion molecule L1 like)
- COG7 (component of oligomeric golgi complex 7)
- ESRRA (estrogen related receptor alpha)
- IL6ST (interleukin 6 cytokine family signal transducer)
- MELK (maternal embryonic leucine zipper kinase)
- NOSIP (nitric oxide synthase interacting protein)
